Set: LJP005 MCF7 24H-AZD-6482-10
Species: Homo sapiens
Database: Enrichr library LINCS L1000 Chem Pert
Set type: genes differentially expressed after treatment with a drug or compound
Resource: https://clue.io/

Up-regulated or higher (58):
- SH3BGRL (SH3 domain binding glutamate rich protein like)
- NR4A2 (nuclear receptor subfamily 4 group A member 2)
- GSTM3 (glutathione S-transferase mu 3)
- RFX5 (regulatory factor X5)
- KLHL24 (kelch like family member 24)
- BTG1 (BTG anti-proliferation factor 1)
- SMAD3 (SMAD family member 3)
- ACKR3 (atypical chemokine receptor 3)
- RPS4Y1 (ribosomal protein S4 Y-linked 1)
- PBX1 (PBX homeobox 1)
- TACSTD2 (tumor associated calcium signal transducer 2)
- VEGFA (vascular endothelial growth factor A)
- N4BP2L2 (NEDD4 binding protein 2 like 2)
- IGF1R (insulin like growth factor 1 receptor)
- HBP1 (HMG-box transcription factor 1)
- LXN (latexin)
- HSD17B11 (hydroxysteroid 17-beta dehydrogenase 11)
- PLAU (plasminogen activator, urokinase)
- FOXO4 (forkhead box O4)
- SPP1 (secreted phosphoprotein 1)
- C14orf132 (chromosome 14 open reading frame 132)
- MXI1 (MAX interactor 1, dimerization protein)
- HECA (HECA ribonucleoprotein granule regulator)
- THBD (thrombomodulin)
- CCNG2 (cyclin G2)
- ADCY1 (adenylate cyclase 1)
- TNFRSF21 (TNF receptor superfamily member 21)
- RALGDS (ral guanine nucleotide dissociation stimulator)
- ST6GALNAC2 (ST6 N-acetylgalactosaminide alpha-2,6-sialyltransferase 2)
- CD44 (CD44 molecule (IN blood group))
- MAOA (monoamine oxidase A)
- ANKRD36B (ankyrin repeat domain 36B)
- SAT1 (spermidine/spermine N1-acetyltransferase 1)
- SELENOP (selenoprotein P)
- ESR1 (estrogen receptor 1)
- ERBB3 (erb-b2 receptor tyrosine kinase 3)
- ABCB1 (ATP binding cassette subfamily B member 1)
- PCMTD2 (protein-L-isoaspartate (D-aspartate) O-methyltransferase domain containing 2)
- EPS8 (EGFR pathway substrate 8, signaling adaptor)
- TXNIP (thioredoxin interacting protein)
- MYLIP (myosin regulatory light chain interacting protein)
- RPL31 (ribosomal protein L31)
- MXRA5 (matrix remodeling associated 5)
- MINDY1 (MINDY lysine 48 deubiquitinase 1)
- PNRC1 (proline rich nuclear receptor coactivator 1)
- PCP4 (Purkinje cell protein 4)
- ZBTB10 (zinc finger and BTB domain containing 10)
- NEAT1 (nuclear paraspeckle assembly transcript 1)
- RBPMS (RNA binding protein, mRNA processing factor)
- YPEL5 (yippee like 5)
- GOLPH3L (golgi phosphoprotein 3 like)
- ABCC5 (ATP binding cassette subfamily C member 5)
- TSC22D3 (TSC22 domain family member 3)
- NOP53 (NOP53 ribosome biogenesis factor)
- H1-0 (H1.0 linker histone)
- EIF4B (eukaryotic translation initiation factor 4B)
- LOC100272216
- NRCAM (neuronal cell adhesion molecule)

Down-regulated or lower (46):
ADORA2B, AGT, CDC20, CDC25A, CDC45, CDC6, CHORDC1, CKAP4, DTL, EIF5A, ENO1, EREG, FABP7, FAS, FKBP14, GALE, GBP1, GINS2, GLIPR1, HOPX, IFI30, IFRD2, KDELR3, KRT17, LAMP3,
LDHB, LOX, LTF, MAK16, MCM10, MRTO4, P4HA2, PBK, PDSS1, POSTN, PTN, RANBP1, RFC2, RRM2, SLC1A3, SSR1, TLR4, TNNC1, TUBB2A, TUBB6, WASHC4
